Organism: Homo sapiens
Source: Harmonizome dataset CMAP Signatures of Differentially Expressed Genes for Small Molecules
Set type: small molecule perturbation
Association: gene-small molecule associations by differential expression of gene following small molecule perturbation
Measurement: gene expression by microarray

Increased expression (100):
SCAND2P, PGR, SLC7A11, INHBE, YTHDC2, LIF, KAZALD1, SLCO4C1, SAP30, B4GALT1, CAMSAP1, SPRED2, HNRNPU, ICAM1, LPIN1, SCD, SRPRA, PRSS12, SPTLC2, HMGCR, DDIT3, IRS2, TNFRSF21, RAB6A, KDELR3,
DDIT4, BHLHE40, NUPR1, YIF1B, PHLDA1, MVD, SMIM14, DCBLD2, ANP32A-IT1, HFE, GNA13, QKI, SOS2, PSPH, KLHL24, EGR3, GNS, GLYR1, NCOA2, PARD6B, VEGFA, PCDHA6, INSIG1, DUSP4, DTNA,
CALU, GNAQ, KLF2, GULP1, CSPP1, FCF1, PRKCH, GFPT1, HTR3A, CCNG2, FAM114A1, EVA1B, COBLL1, SLC6A6, ANGEL2, CHAC1, ADAM15, YIPF5, KLF6, NFKBIL1, HMGCS1, EGR1, CA4, MAFF, SLC16A7,
SQLE, YY2, PLK4, HERPUD1, MEF2D, CXCR4, KDM4B, ZNF24, ONECUT2, PDPR, KCNJ3, RPS2, GOLGA2, JUND, ARTN, RNGTT, CYP3A5, ETV5, SAT1, WIPI1, SPRY4, SRD5A3, GRB10, ARRB1, ATP6V1C1

Decreased expression (97):
- A4GALT (alpha 1,4-galactosyltransferase (P1PK blood group))
- ADAM23 (ADAM metallopeptidase domain 23)
- ADCY7 (adenylate cyclase 7)
- AEN (apoptosis enhancing nuclease)
- ALPK1 (alpha kinase 1)
- ARSB (arylsulfatase B)
- CAPN5 (calpain 5)
- CD79A (CD79a molecule)
- CENPO (centromere protein O)
- CGREF1 (cell growth regulator with EF-hand domain 1)
- CLCN2 (chloride voltage-gated channel 2)
- CNR2 (cannabinoid receptor 2)
- CPNE7 (copine 7)
- CRIP1 (cysteine rich protein 1)
- CSTA (cystatin A)
- CUZD1 (CUB and zona pellucida like domains 1)
- CYP2J2 (cytochrome P450 family 2 subfamily J member 2)
- CYP4F8 (cytochrome P450 family 4 subfamily F member 8)
- DBF4B (DBF4B-CDC7 kinase regulatory subunit)
- DOC2A (double C2 domain alpha)
- DZANK1 (double zinc ribbon and ankyrin repeat domains 1)
- ELOA2 (elongin A2)
- FAM186A (family with sequence similarity 186 member A)
- FGF23 (fibroblast growth factor 23)
- FLJ21369
- FLJ22184
- FURIN (furin, paired basic amino acid cleaving enzyme)
- GATA4 (GATA binding protein 4)
- GLRA1 (glycine receptor alpha 1)
- GNG4 (G protein subunit gamma 4)
- GUCY1B2 (guanylate cyclase 1 soluble subunit beta 2 (pseudogene))
- H2BC17 (H2B clustered histone 17)
- H3C11 (H3 clustered histone 11)
- H3C2 (H3 clustered histone 2)
- HOXA6 (homeobox A6)
- HOXC8 (homeobox C8)
- HSPB6 (heat shock protein family B (small) member 6)
- ICOS (inducible T cell costimulator)
- IFIT1 (interferon induced protein with tetratricopeptide repeats 1)
- IL2 (interleukin 2)
- KCNK12 (potassium two pore domain channel subfamily K member 12)
- KRT31 (keratin 31)
- LHX6 (LIM homeobox 6)
- LOC730101 (uncharacterized LOC730101)
- MAB21L4 (mab-21 like 4)
- MBL1P (mannose binding lectin 1, pseudogene)
- MPP3 (MAGUK p55 scaffold protein 3)
- MRPL52 (mitochondrial ribosomal protein L52)
- MSX1 (msh homeobox 1)
- MUM1
- NAG18
- NALF1 (NALCN channel auxiliary factor 1)
- NECTIN3 (nectin cell adhesion molecule 3)
- NEUROD1 (neuronal differentiation 1)
- NHERF2 (NHERF family PDZ scaffold protein 2)
- NOL10 (nucleolar protein 10)
- NOS1AP (nitric oxide synthase 1 adaptor protein)
- NXPH4 (neurexophilin 4)
- OGFRL1 (opioid growth factor receptor like 1)
- OLFML2A (olfactomedin like 2A)
- PADI1 (peptidyl arginine deiminase 1)
- PDE12 (phosphodiesterase 12)
- PDE6B (phosphodiesterase 6B)
- PHLDA3 (pleckstrin homology like domain family A member 3)
- PLAT (plasminogen activator, tissue type)
- POLH (DNA polymerase eta)
- PPP1R2C (PPP1R2 family member C)
- PPP1R3C (protein phosphatase 1 regulatory subunit 3C)
- PRKACG (protein kinase cAMP-activated catalytic subunit gamma)
- PTPRCAP (protein tyrosine phosphatase receptor type C associated protein)
- RGS2 (regulator of G protein signaling 2)
- RNF126P1 (ring finger protein 126 pseudogene 1)
- S100A2 (S100 calcium binding protein A2)
- S100A9 (S100 calcium binding protein A9)
- SAA3P (serum amyloid A3, pseudogene)
- SEC14L2 (SEC14 like lipid binding 2)
- SEMA4D (semaphorin 4D)
- SERGEF (secretion regulating guanine nucleotide exchange factor)
- SKI (SKI proto-oncogene)
- SLC12A9 (solute carrier family 12 member 9)
- SLC16A10 (solute carrier family 16 member 10)
- SLC52A1 (solute carrier family 52 member 1)
- SPINK5 (serine peptidase inhibitor Kazal type 5)
- SPTLC3 (serine palmitoyltransferase long chain base subunit 3)
- TARP (TCR gamma alternate reading frame protein)
- TDRD12 (tudor domain containing 12)
- TMEM184C (transmembrane protein 184C)
- TMEM212 (transmembrane protein 212)
- TPCN1 (two pore segment channel 1)
- TTLL1 (TTL family tubulin polyglutamylase complex subunit L1)
- TUBB2B (tubulin beta 2B class IIb)
- UPK2 (uroplakin 2)
- VASH1 (vasohibin 1)
- ZCCHC24 (zinc finger CCHC-type containing 24)
- ZNF428 (zinc finger protein 428)
- ZNF446 (zinc finger protein 446)
- ZNF862 (zinc finger protein 862)

Set: monensin-4726
